Gene list: Simotinib_Hs 766T
Species: Homo sapiens
Database: Harmonizome dataset Tahoe Therapeutics Tahoe 100M Perturbation Atlas
Description: Simotinib perturbation in Hs 766T cell line (Tahoe Therapeutics)
Set type: drug perturbation
Association: gene-drug perturbation associations by differential expression of gene following drug perturbation
Measurement: gene expression by RNA-seq

Increased expression (100):
NAMPT, GPRC5A, MEF2A, FLNB, CLU, EFHD2, NDRG1, MYOF, TMSB10, ITGA6, RICTOR, MT2A, GAPDH, ALDH3A1, PGK1, ESYT2, ARL6IP1, TRIO, FOXO1, HSD17B2, ANKRD33B, MSN, KTN1, EMP1, BCL2L1,
OGA, YBX3, ITCH, CUL4B, LMNA, ANLN, PDK3, KRT17, ARRDC3, GOLGA4, CEMIP, MT1X, APLP2, DSTN, ID1, KMT2E, FOSL1, TOP2A, HERC3, NUCKS1, ZNF292, RNF145, KDM6A, TNFRSF10D, PDLIM1,
MARCKS, DHRS3, PLEKHA1, EZR, ENO1, PHLDA1, ERO1A, BHLHE40, POLR2A, B4GALT5, ADM, KIAA1217, EPHA2, CNRIP1, ADAM9, ETS1, LGR4, PKM, NPEPPS, RTN4, PRELID2, RBPJ, SLC2A1, LUC7L3, LIFR,
CD99, BZW2, S100A2, ANKH, FHIP1A, S100A4, PCBP2, SLC45A4, TAGLN2, IFITM3, PLAT, GATA6, AFAP1, SH3BGRL3, PDGFB, S100A6, GLYAT, LMAN1, KLF7, PLAC8, SLC6A6, NUP58, ARHGAP29, NRG1, HP1BP3

Decreased expression (100):
TIMP3 CD55 TPT1 LMO7 PDE4D MTSS1 SLC35F3 HSPA5 KCNMA1 PDLIM5 INTS6 PALM2AKAP2 AHNAK DPYD HMGA2 ST3GAL6 HERC4 ABI3BP EXT1 IL1RAPL1 CDK6 ALCAM RABGAP1L MACF1 RASAL2
PTMA RAI14 ANO1 LAMC2 HM13 HLA-B GNB1 RPS24 BCAR3 EIF4G3 HSP90AA1 ZMYND8 ATP1B1 ZSWIM6 RPS25 PALLD SULF2 HLA-E PSD3 PRSS23 MTAP KLF5 RALY SAMD9 RPS8
EGFR BRIP1 SQSTM1 FTH1 SP100 CNTNAP3 EXOC4 CUX1 AKAP13 IFI6 HIVEP3 THSD4 RAD51B RPLP1 RPL26 HSPH1 AOPEP STAU1 DGKH RABGEF1 HDAC9 PARP14 FAF1 EFNA5 ABL2
THBD SERPINE2 IFI44L CSMD2 ACTG1 EPB41L1 AGAP1 PLS3 UTRN TNS3 EIF2AK2 RPL31 ADAMTS6 CDH11 SYN3 RPS27A PODXL ECE1 FUT8 DST DENND1A KIAA1671 GBE1 HIVEP2 MECOM
